# ITK_defectivemutant_125_GSE28200

Organism: Homo sapiens
Source: Enrichr library Kinase Perturbations from GEO
Set type: genes differentially expressed after knockdown, knockout, mutation or overexpression of the named gene
Resource: http://www.ncbi.nlm.nih.gov/geo/

Up-regulated or higher (300):
ABCC13 ABTB3 ACO2 ACSL5 ADGB AFAP1 AKR1B10 ALK ALS2CL ANK2 AP1G1 AP3D1 APBA2 APOL2 ARHGAP18 ARL13A ARL5C ARPIN ASAP1 ATG2B ATL1 ATP6AP1 ATP6V0E1 BARHL2 BICRA
BMP3 BRK1 CALHM3 CARMIL1 CCK CD82 CDH6 CDK5RAP3 CDS2 CENPH CEP89 CHD3 CHMP7 CIBAR1P2 CLEC3A CLEC5A CLNK CLRN1 CLXN COIL COMMD9 CRAT CRISP3 CRYGB CTSZ
CYP2C9 DBNL DCAF15 DCAF4 DCAF4L2 DECR2 DENND2D DLST DNAH14 DNM1 DPPA3 DRG2 EDN3 EFEMP1 EHD1 EIF3K EPHA3 EPSTI1 ERC2-IT1 ERCC1 ERGIC3 ERLEC1 ERVK3-1 ESRRG EXOSC6
FABP12 FAM161A FAM228A FAM53B FBXO9 FCER1A FGL2 FILIP1L FITM2 FLJ40453 FOXC1 GABRA1 GABRQ GALNT12 GDA GNGT1 GNS GOLGA2 GOLGA7 GPN2 GPR34 GPR84 GPRIN3 GSTT1 GTF3C4
GYPE HDAC9 HMOX1 HMOX2 HOXA2 HOXD12 HSF1 HSP90B2P HSPA2 IL1B IQSEC1 IRF2 KCNIP4 KCNMB1 KIR2DL4 KIRREL3-AS3 KLHL4 LAMTOR1 LCE4A LCN1 LMF2 LMTK2 LPCAT3 LRP12 LRRC37A4P
LRRC37A6P LRRC4B LRRC8B LRRN4CL LSR LUZP2 MAFIP MAJIN MAMSTR MAP1LC3B MARCHF5 ME1 MED15 MEDAG MESP1 MFSD12 MIR181A1 MMP16 MPO MRPL2 MRPS16 MT1B MT1E MT1X MTA3
MTMR7 MYCBP2 MYL6 MYOD1 N4BP2 NELL2 NFATC1 NFE2L1 NOXO1 NPAT OARD1 OASL OAZ2 OLFML3 OLIG2 OR10H1 OR10H4 OR12D3 OR14I1 OR1G1 OR2T4 OR4A47 OR4B1 OR52E4 OR52E6
OR8D4 OR9K2 OR9Q1 OXER1 P2RX7 PCK2 PDGFRL PFKFB3 PHF20L1 PHF3 PICALM PLAAT3 PLEKHF2 PLN PNPLA4 POU2F1 PPIG PPP1R16B PPP1R37 PPP1R3C PPP2R2B PPP2R5E PRKCSH PRL PRMT2
PRORP PRR13 PSG6 PSME1 PTMS QRFPR QSOX2 QTRT1 RANBP3 REEP1 RHOBTB3 RPL26 RPL3L RPS11 RPS14 RPS29 RSF1 SAMSN1 SCGB2A2 SCOC SEC14L2 SERPINB9P1 SERPINE2 SESN3 SEZ6L2
SHISA3 SLC37A4 SLC43A3 SLC66A3 SLC6A6 SLC8B1 SLC9A9 SLCO1C1 SMR3B SOCS4 SOWAHA SPAST SPATS2 SPDEF SRBD1 SSBP4 SSX1 ST13P4 ST6GALNAC1 STAT3 STK38L STXBP2 SYCP2 SYN1 SYNE2
TAPBP TAX1BP1 TBX22 TCHH TDRD7 TEX11 TIAM2 TM2D1 TMED10 TMED6 TMEM11 TMEM132E-DT TMEM215 TMEM230 TNFAIP8 TNNT2 TRIML1 TSPAN4 UBN2 UBR1 UBR2 UBXN4 UBXN6 ULK4 UPF2
USH1G VAT1L VAV1 VPS13C WASF1 WASL WEE2-AS1 YIPF5 YTHDC2 ZBTB38 ZC3H7B ZDHHC18 ZDHHC3 ZFY ZG16B ZKSCAN4 ZMYND11 ZNF215 ZNF232 ZNF252P ZNF595 ZNF626 ZNF679 ZNF782 ZNF841

Down-regulated or lower (300):
ABHD3, ABHD4, ACBD3, ADCK5, ADH1B, AKAP19, ALDOAP2, AMPD2, ANAPC2, ANGEL2, ANO10, APBA1, APLF, ARHGEF16, ARL8A, ATAD3A, ATG16L2, ATP4B, AURKAIP1, BAZ2B, BBS2, BCL9, BLZF1, C1orf210, CA12,
CABP2, CD101, CD14, CDC42BPG, CDC42EP3, CDC73, CENPL, CHST1, CLEC4GP1, CLECL1, CLIC4, CMPK2, CMTM8, CNBD2, CNIH1, CNIH3, CNPPD1, COQ8B, CPNE5, CRLF2, CRTC2, CTSS, CYB5R2, CYLD, CYTL1,
DDX51, DDX60L, DEFA4, DEGS2, DENND4B, DGKQ, DPYD, DSTN, DVL1, DXO, DZANK1, E4F1, ELFN2, ELOC, ENO2, ENTREP2, ENTREP3, EOMES, EPHB2, ERAP1, FAM107A, FAM110D, FAM135A, FAM20B, FAM219A,
FAM86EP, FBLIM1, FDX1, FFAR1, FGF17, FLJ20712, FLJ43315, FOXI1, FRAT2, FXYD7, FZD9, GAS2L2, GLB1L2, GPAA1, GPR157, GPS1, GPT, GSTO1, HAPLN4, HDAC10, HDGFL2, HDHD5, HEATR3, HEBP2, HHATL,
HOXA10, HOXA7, HOXD3, HS6ST1, HTR2C, HTR3E, IGHMBP2, IKZF2, IL1R1, IMPA2, INPPL1, ISL1, KCNAB2, KCNK15, KCP, KCTD9, KIAA0930, KLF17, KLHL13, KLHL22, KLK1, KMT2E, KREMEN2, KRTAP21-1, KRTAP5-10,
LCE2B, LFNG, LGALS16, LHCGR, LINC00311, LKAAEAR1, LMO2, LOC101927181, LOC202181, LRCH1, LSM11, MAP2K6, MAPKAPK2, MAST3, MED26, METRN, MGC34796, MGC70870, MIA3, MIR193A, MIR203A, MIR323A, MMD, MOB4, MPG,
MRFAP1, MS4A2, MTARC1, MUC6, MYO1D, MYT1, NAA38, NARS1, NCSTN, NDOR1, NDUFB7, NEDD4, NEIL2, NKX2-3, NOTUM, NPC2, NPM3, NPRL2, NREP, NTN1, NUDT4, OGFRP1, OR1B1, OR4K2, OR52A5,
OR5L1, P2RY1, P4HA3, P4HTM, PABIR1, PCBP4, PDCD1, PDGFB, PECAM1, PHLDB1, PIAS4, PIGM, PKNOX1, PLAUR, PLCG2, PLEKHB1, PLPP2, PLS3, POFUT2, POLR1F, PQBP1, PRCC, PRDM8, PRKAG3, PRKCA,
PRR12, PRSS27, PRSS42P, PRUNE2, PRX, PSCA, PYCR2, RABGGTA, RASSF5, RBFA, RELT, RTBDN, SACK1E, SACK1G, SAP30L, SCNM1, SEC14L4, SERINC2, SH3BGRL2, SHISA2, SIRT1, SIRT2, SIRT3, SIX1, SLC12A4,
SLC12A7, SLC22A13, SLC25A2, SLC25A42, SLC25A53, SLC27A3, SLC34A1, SLC4A3, SLC52A2, SLC5A1, SLC5A12, SLC6A11, SMIM10, SNCB, SNRK, SNX12, SORT1, SOX12, SPATA42, SPTBN4, SPTLC2, ST6GALNAC4, SURF6, SVEP1, SYNM,
SYT14, TAX1BP3, TBX10, TEDC2, TEKTIP1, THNSL1, THSD1, TIMP2, TLE2, TLE6, TMCO1, TMEM59L, TMEM70, TMEM8B, TNFRSF12A, TNFSF4, TNIP2, TOR1AIP1, TOR2A, TRIL, TRIM7, TRIP6, TRMT5, TRPM4, TSPAN1,
TSPAN12, TTLL11, UBE2B, UNC50, URB2, USP26, VASH1, VAX2, VIPR2, VPREB1, WDFY3, WDR5B, WWC1, XPR1, ZCCHC3, ZNF281, ZNF451, ZNF473CR, ZNF496, ZNF664, ZNF671, ZNHIT2, ZNRF2, ZSWIM6, ZSWIM9

Study: GSE28200
